# PNPLA2

Organism: Homo sapiens
Source: CM4AI KOLF21J CRISPRi Gene Perturbation Atlas, Harmonizome

Up-regulated genes (251):
AMN, DCDC2B, PROC, TMEM217, LIMS2, MAB21L1, PIRT, TCAP, VXN, CHI3L2, GPHRB, EPN1, CLEC3A, GJA5, STEAP4, DNAH12, LBHD2, PPP1R3G, GOLGA6A, DBH, PYHIN1, CHMP4A, ZNF534, MYBPHL, TCHP,
SASH1, GNPDA2, GRAPL, KRTAP19-6, FMO3, SDCCAG8, LRRC38, GMEB1, HMGB4, MAML1, CFAP65, HSPA1L, ZBTB42, HLA-DPA1, TAFA3, ACE2, GDPD3, AANAT, RCN1, BTBD18, TYMP, GOLGA6D, TNFSF4, LRTM3, PPP1R27,
P2RY8, QNG1, ABHD1, SLC4A10, C2orf78, RASL10A, PRR22, BTN1A1, EGFLAM, POMP, KLHL8, N4BP3, AWAT1, ZNF366, SELENOI, SETSIP, TBATA, ANKRD33, TEX101, HOXC5, SLC22A25, GOLGA8H, PROB1, TCL1B, CYP2E1,
SAMD11, SLC26A8, KMT2E, NOL8, DDN, LTBP1, MCEMP1, MRPL42, SMIM31, CHRM1, DUSP10, ZCCHC12, SLC10A4, RASAL2, BOLA2, HMOX2, CD160, ZPLD1, KCNJ2, EPO, TACSTD2, MYOM3, DRC12, ASB10, POLR2B,
CYP27B1, GP5, DEPP1, GNRH2, TSPAN32, KIF5A, SNPH, MS4A15, TGM3, GATA4, TMPRSS7, AP3B1, HTR3B, ITGA8, NWD2, SCG3, IL1RAPL1, GAL3ST2, GPR83, FAM181B, TNS3, TYW3, MIA, GDF3, TMCO2,
SIK2, RHEX, SERINC4, MAD2L2, TTC9B, CRYAB, COL6A3, IL10RB, LGSN, ATP6V0A4, PNMA5, LOC124902436, SPINK6, AQP3, CLDN22, ZG16B, LOC124902694, CHD7, RHOBTB1, CD28, TIE1, EXOC3L2, VWA7, CARNS1, TMPRSS6,
KNL1, ATP13A5, XPNPEP2, NSMCE3, MYH6, SELPLG, HAAO, NMBR, LDHC, PNMA6F, COG1, TNN, ASMTL, C11orf96, GPR26, CCDC87, PRSS33, ANKS4B, NIBAN3, LAMB3, MUCL3, ODF4, ASB12, CARD18, CDH22,
ACSL5, SYT15, AMH, KIF4B, POTEJ, PRR7, ABCB11, SLC1A4, NPHS2, PRRT1B, PPP6R2, KHDC3L, MT1E, ITGB1BP2, UBXN10, SOWAHB, ADAM20, KRABD1, ITIH6, KRTAP10-3, MYEOV, CRYGA, HKDC1, C13orf46, ZNF705A,
CATSPERT, SPI1, ZNF70, PSORS1C2, CST7, MBOAT4, MT3, SNRNP200, RTBDN, PCDHGB4, CHCT1, OR2AJ1, ALPL, EPHB3, SPEGNB, TEX13B, MORN5, TPM4, TRHR, SIAH3, CXCL16, CIITA, RNF17, SPATA46, CD34,
SPATA31H1, ZSCAN18, OR8H1, FAM81B, C22orf42, CERS3, GPR4, HPGD, S100Z, FDPS, TM9SF4, DOK2, HSPB7, OR56A3, PCYOX1L, BPTF, LMOD3, LVRN, NFAM1, SMPX, FAM25A, CD226, CPZ, C11orf86, CCDC17,
H1-6
